Organism: Homo sapiens
Source: Harmonizome dataset Carcinogenome Chemical Perturbation Carcinogenicity Signatures
Set type: small molecule perturbation
Association: gene-small molecule perturbation associations by differential expression of gene following small molecule perturbation
Measurement: gene expression by L1000 assay

Increased expression (7):
TLR4, FGFR4, GATA3, CCNF, ACAA1, TIMM17B, CCNA1

Decreased expression (7):
TENT4A, GDF15, IPO13, CREG1, TRIB3, STX4, EXOSC4

Set: CRCGN015_MCF10A.WT.HP_24H:L09
iq 10.65 um perturbation at 24 h in MCF10A.WT.HP (Carcinogenome)
